Organism: Homo sapiens
Source: Enrichr library LINCS L1000 Chem Pert Consensus Sigs
Set type: genes differentially expressed after treatment with a drug or compound
Resource: https://maayanlab.cloud/sigcom-lincs/#/Download

Up-regulated or higher (249):
ABCG2, ACAT2, ACO1, ACOX2, ACSF2, ACSL1, ADIPOQ, AK4, AKR1B10, AKR7A3, ALDOB, ALDOC, AMD1, AMDHD2, ANXA1, AP1M2, APOB, ARHGAP29, ASPH, ATG3, ATOX1, ATP5IF1, AZGP1, BEX1, BSPRY,
CA12, CACNA1A, CALD1, CD36, CDH1, CDH10, CETN2, CHI3L2, CHPT1, CIAO3, CPS1, CRAT, CRYBG1, CTSE, CXADR, CXCL11, CXCL14, CXCL5, CYP27B1, CYP3A5, CYP51A1, DBI, DEFA5, DHCR7, DHRS11,
DIO1, DKK1, DLST, DSP, DUOX2, DUSP4, EBP, EIF5B, ELK3, ELOVL6, EPCAM, ERAP2, ERG28, ESR1, F12, F5, FADS2, FAM50A, FAS, FASN, FBP1, FDFT1, FDPS, FJX1, FLNA,
FOSL1, FUBP1, FXYD3, G0S2, GATA3, GATM, GBP1, GOLGA8A, GSTK1, GSTM3, HACD1, HEBP2, HHEX, HMGCR, HMGCS1, HOOK2, HOXC6, HSD17B12, ID4, IDI1, IER3, IFI44, IFI44L, IFRD2, IL1RN,
IL32, INSIG1, ISG20, ITGA6, KCNJ16, KLHL9, KRT14, KRT2, LAGE3, LDLR, LGALS3, LGALS4, LIPG, LPIN1, LSS, MAP7, MARCKSL1, MGLL, MME, MMP7, MSMO1, MST1R, MT1E, MT1G, MT1H,
MT1HL1, MT1X, MT2A, MTMR11, MUC13, MX1, MXRA5, MYBL1, NBEAL2, NEBL, NME3, NME4, NQO1, NQO2, NSDHL, NTM, NTS, OAS3, OLFM4, OSBPL8, PALLD, PDE8B, PDGFA, PDZK1, PDZK1IP1,
PEBP1, PHF11, PHLDA2, PHYH, PIK3C2B, PLEK2, PLGRKT, PNMA1, PPBP, PRDX2, PRKCA, PRR15L, PTX3, QDPR, QPCT, RAB25, RCAN1, RDH11, REG1A, REG1B, REG3A, RFX5, RNF128, RNF14, RPS27L,
RRAS, RRS1, S100A10, S100A14, S100A6, SAMD4A, SCD, SCGB2A2, SCML1, SCRG1, SELL, SERPINB5, SERPINB6, SERPINB9, SFRP1, SH3YL1, SI, SLC10A2, SLC17A3, SLC1A1, SLC25A1, SLC29A2, SLC2A5, SLC30A1, SLC39A4,
SLC67A1, SLC6A14, SMAD3, SORD, SOX9, SPARC, SPATA2L, SPINK1, SPINT2, SQLE, SRC, SRPX, STN1, SUB1, SULT1C2, TACSTD2, TBX3, TESC, TFF1, TG, TIAM1, TJP2, TLR4, TM4SF1, TM4SF20,
TM4SF4, TM7SF2, TMEM164, TNC, TNFRSF10B, TNFRSF12A, TP53I3, TPM2, TRAPPC3, TRIM9, TRPS1, TSHR, TUBB2A, TUBB6, UBE2N, UBL5, VCL, VEGFC, VIM, VNN1, WASHC4, ZFP36L2, ZNF185, ZSCAN18

Down-regulated or lower (246):
NDRG2, CLEC3B, ABCC4, PPM1B, LAPTM4B, EGLN3, SPRY1, COL1A2, FOXG1, CPA3, SEMA4C, PCDH17, PLD3, S100A9, SNX10, EGR1, FOXO4, MCM5, MORF4L1, ATXN10, PUDP, CACYBP, HLF, CPE, EIF3L,
RSL1D1, ARHGAP44, ZBTB10, PLK2, FKBP11, ITFG1, CD177, PRAME, ID1, ADORA2B, MFAP2, AP2A2, SLC25A14, LY6E, TGFB1, RGS16, AQP3, DNAJA1, FAM13A, PTGER4, GULP1, HCLS1, SLC38A2, RACGAP1, ITM2A,
PPP1R15A, SLCO2B1, CEACAM6, FOLR1, ISLR, CST7, CBX1, HERPUD1, TPPP3, HNRNPA1, SARAF, PHACTR2, ELN, INHBE, MCOLN1, ATF3, GUCY1A1, HSD17B11, CITED2, HEY1, RTN2, ABCC5, CLCA4, C1QB, DENND1B,
LDB2, COL3A1, KHDRBS3, CCNB1IP1, RGL1, SPP1, RCAN2, GZMB, RFC2, CD14, ODC1, PRDX6, SELENOP, CD163, RARRES2, MEIS2, BPIFA1, RYBP, ALOX5AP, PLAGL1, SLIT2, NR2F2, HSPA6, UGDH, CREB1,
LYPD1, IGFBP4, RGS1, CP, HNMT, AUTS2, MAGEA3, GATA2, KCNS3, OLFML2A, ACKR3, NGRN, PTPRK, SUPV3L1, KIF14, RPS6KA5, GNE, GPER1, CREBBP, ZFP36, LITAF, NOP53, SIK1, SLPI, SERPING1,
SLC38A1, ADGRA3, APOBEC3G, OXR1, RNASE1, BGN, MET, AKR1C2, TTN, VCAM1, TPSB2, FMO3, ADAMTSL3, MTMR2, MS4A12, STAB1, TIMP3, CIT, PRKAR1A, C1R, PRG2, IL2RB, HSPA5, SERPINF1, TFPI2,
AQP8, PDGFD, KCNJ2, DLK1, HSPH1, CCL4, FHOD3, CLEC2B, KLF2, CHORDC1, COL6A2, AKR1C1, C7, DST, TPSAB1, SCGB1A1, PUF60, XCL1, RHOB, GABARAPL1, HOXD1, FOSB, NR4A1, ISYNA1, DNAJA3,
FAM149A, DCN, SPARCL1, LBH, PFN2, MMP10, PLEKHA5, FLRT2, SPATS2L, CX3CR1, FGL2, HLA-DQA1, MBP, PKM, FOS, HSPA8, REEP5, TNFSF10, MS4A6A, AKR1B1, PRTN3, HMGB2, TES, DAPK1, C1QA,
CYP2A6, HLA-DQB1, SFTPB, NCOA2, BCAM, ANGPTL2, DNMT3A, NCALD, OXA1L, STIP1, SELENBP1, TPBG, VSIG4, PROM1, KIF2A, CFH, AKAP9, SLC26A2, RAD21, P3H2, HSPA1A, CNPY3, BNC2, SGK1, VAV3,
NPTX2, DDR2, PDE2A, SIX2, MMP13, JCHAIN, EPHX1, PER2, ADGRF5, MECOM, SEMA3C, CTH, PTP4A3, TGFBI, EMP2, RPRD2, DLC1, TMEM176B, PTN, RBP1, EPHB2

Gene list: SU-11274
